Organism: Homo sapiens
Source: Enrichr library Old CMAP
Set type: genes differentially expressed after treatment with a drug or compound
Resource: http://www.broadinstitute.org/cmap/

Up-regulated or higher (100):
FAM234B, CRY2, RAB3D, GTPBP1, COL1A2, GRM8, PPFIA4, RARG, SCAPER, EDA, URB1, TLR4, NF1, PIGR, FGF20, MEG3, SMYD2, POU6F1, RPL10L, VCL, RUNX1, DOK4, GREM1, KHSRP, CALB2,
AKAP8L, FCRL2, RCN3, CXCR4, CLCN4, ARID3A, SUSD5, ZNF783, FCAR, ENPEP, ZNF609, MTCP1, CTNND2, CCT8, ANKZF1, AFDN, ADGB, STX7, INVS, LOC730227, PRKACG, CBARP, EFNA3, LARP7, PCDHB3,
SPRR2B, LAMC2, STMN2, GPR75, WNK1, ZER1, IFIT3, DNAI2, SLC6A9, MYH11, OSGIN2, TAF1C, ARC, LRP4, EDNRA, CREBZF, TJP3, ASTN1, PIP5K1A, PFKFB4, ARHGAP35, KCTD17, PRKCA, FCGR2C, MBD2,
PRKG1, RAB40A, CDH6, NTM, OSBPL10, SLC22A7, AKAP13, DDIT4, EXO5, PTGS2, SCG2, KIF1C, TRPC3, ELOVL2, FBXO40, DSG3, DOP1B, ZNF500, TMPRSS2, GLP1R, B3GNT4, ARHGEF17, RARA, EPB41, TNFRSF8

Down-regulated or lower (100):
- SPATA2L (spermatogenesis associated 2 like)
- ARL14 (ARF like GTPase 14)
- IER3IP1 (immediate early response 3 interacting protein 1)
- PLEKHF1 (pleckstrin homology and FYVE domain containing 1)
- TAF15 (TATA-box binding protein associated factor 15)
- CNTRL (centriolin)
- MUC3A (mucin 3A, cell surface associated)
- BRAF (B-Raf proto-oncogene, serine/threonine kinase)
- LOC100292959
- MGP (matrix Gla protein)
- DRC9 (dynein regulatory complex subunit 9)
- MAP3K7CL (MAP3K7 C-terminal like)
- EIF2AK2 (eukaryotic translation initiation factor 2 alpha kinase 2)
- H2AC17 (H2A clustered histone 17)
- PRSS22 (serine protease 22)
- MMP9 (matrix metallopeptidase 9)
- LOC202181
- MOCS1 (molybdenum cofactor synthesis 1)
- CHCHD7 (coiled-coil-helix-coiled-coil-helix domain containing 7)
- KCNN1 (potassium calcium-activated channel subfamily N member 1)
- TM6SF1 (transmembrane 6 superfamily member 1)
- RIBC2 (RIB43A domain with coiled-coils 2)
- HPS6 (HPS6 biogenesis of lysosomal organelles complex 2 subunit 3)
- LOC100288387
- RAI2 (retinoic acid induced 2)
- S100A3 (S100 calcium binding protein A3)
- ZC2HC1C (zinc finger C2HC-type containing 1C)
- PCOTH (prostate and testis expressed opposite C1QTNF9B and MIPEP)
- POM121 (POM121 transmembrane nucleoporin)
- ABHD8 (abhydrolase domain containing 8)
- ZNF408 (zinc finger protein 408)
- ACTMAP (actin maturation protease)
- RNF125 (ring finger protein 125)
- WDR25 (WD repeat domain 25)
- PRPH (peripherin)
- FKBP1B (FKBP prolyl isomerase 1B)
- SH2D2A (SH2 domain containing 2A)
- NSUN6 (NOP2/Sun RNA methyltransferase 6)
- HOXA1 (homeobox A1)
- LPAR4 (lysophosphatidic acid receptor 4)
- SLC3A1 (solute carrier family 3 member 1)
- YJU2B (YJU2 splicing factor homolog B)
- PMCH (pro-melanin concentrating hormone)
- IL36RN (interleukin 36 receptor antagonist)
- GNG4 (G protein subunit gamma 4)
- RUNDC3B (RUN domain containing 3B)
- KRT75 (keratin 75)
- GMPR (guanosine monophosphate reductase)
- ZNF205 (zinc finger protein 205)
- LOC100288413
- NPM3 (nucleophosmin/nucleoplasmin 3)
- H2AC18 (H2A clustered histone 18)
- NUDT6 (nudix hydrolase 6)
- SPEG (striated muscle enriched protein kinase)
- RIN1 (Ras and Rab interactor 1)
- B3GNT3 (UDP-GlcNAc:betaGal beta-1,3-N-acetylglucosaminyltransferase 3)
- ZNF552 (zinc finger protein 552)
- CLDN8 (claudin 8)
- DHRS2 (dehydrogenase/reductase 2)
- OSBPL11 (oxysterol binding protein like 11)
- STAG3L4 (STAG3 cohesin complex component like 4 (pseudogene))
- C1orf56 (chromosome 1 open reading frame 56)
- ARMCX4 (armadillo repeat containing X-linked 4)
- AP1G2 (adaptor related protein complex 1 subunit gamma 2)
- CEMIP (cell migration inducing hyaluronidase 1)
- TMEM121 (transmembrane protein 121)
- DNMT3B (DNA methyltransferase 3 beta)
- JHY (junctional cadherin complex regulator)
- TCTN2 (tectonic family member 2)
- FAM53B (family with sequence similarity 53 member B)
- ZBTB22 (zinc finger and BTB domain containing 22)
- HOXC5 (homeobox C5)
- COCH (cochlin)
- FKBP10 (FKBP prolyl isomerase 10)
- CCDC186 (coiled-coil domain containing 186)
- MMRN2 (multimerin 2)
- RPL13P5 (ribosomal protein L13 pseudogene 5)
- ZNF253 (zinc finger protein 253)
- ARHGAP45 (Rho GTPase activating protein 45)
- TIAM2 (TIAM Rac1 associated GEF 2)
- NDC80 (NDC80 kinetochore complex component)
- P2RY6 (pyrimidinergic receptor P2Y6)
- LIME1 (Lck interacting transmembrane adaptor 1)
- DNAAF11 (dynein axonemal assembly factor 11)
- PRF1 (perforin 1)
- MRPL41 (mitochondrial ribosomal protein L41)
- ST3GAL5 (ST3 beta-galactoside alpha-2,3-sialyltransferase 5)
- LINC00472 (long independently transcribed non-coding RNA 472)
- SCUBE3 (signal peptide, CUB domain and EGF like domain containing 3)
- MCC (MCC regulator of Wnt signaling pathway)
- SPRYD7 (SPRY domain containing 7)
- EDIL3 (EGF like and discoidin domains 3)
- OPA3 (outer mitochondrial membrane lipid metabolism regulator OPA3)
- C9orf40 (chromosome 9 open reading frame 40)
- INCENP (inner centromere protein)
- LINC00115 (long independently transcribed non-coding RNA 115)
- KRT9 (keratin 9)
- LOC100286895 (cell division cycle 27 homolog pseudogene)
- IFI6 (interferon alpha inducible protein 6)
- IL6 (interleukin 6)

Gene list: apomorphine-6683
